# DIPK1B

Organism: Homo sapiens
Source: CM4AI KOLF21J CRISPRi Gene Perturbation Atlas, Harmonizome

Up-regulated genes (217):
ABCA10, ABHD15, ADGB, ADRB1, ADRB3, AGAP2, AGR2, ALOX15B, ALPG, AMHR2, AP4E1, APOH, ARHGAP21, ASCL1, BCL2L15, BEST3, BKGD, BNC2, C1orf74, C2CD4B, CALHM3, CALML6, CARD9, CCDC17, CCDC87,
CCR8, CD27, CD300E, CD8B2, CDC20B, CELF6, CLDN5, CLEC2L, CLIC3, CLXN, CMTM5, COX7B2, CRYBA1, CYP2C19, CYP2W1, CYP4A22, DCDC2, DDA1, DEFB109B, DLL4, DNAAF5, DNAI7, DRC7, DRD2, EDDM3A,
ELOVL3, ELP3, EPHB3, EPPIN, ERVW-1, ETV3L, EXOC3L1, F2, F8A2, FAM156B, FBXL17, FHDC1, FMO2, FOXP3, GABPB1, GBP4, GDF9, GDNF, GFRA3, GJA10, GJB3, GJD2, GNAT2, GPRASP3, GRAP2,
GRAPL, GREM1, GSTA2, GTF2A1, GUCY2F, GYS2, H2AC1, HAAO, HMGCS2, HSF4, IFITM10, IHO1, IL20RA, IL2RB, IL5, IRX1, KCNE4, KHDC1L, KLB, KRTAP5-10, LAYN, LCN12, LCN6, LGI1, LOC124903372,
LRG1, LRRC24, LTA, MAB21L1, MAB21L4, MAEL, MAGEB1, MS4A13, MS4A15, MYOZ3, NCAPD3, NDP, NIPAL2, NPC2, NPIPB8, NPY2R, NRAP, ODAD3, OR12D2, OR2L2, OR52K2, OR56B4, OR5P3, OR8D4, OTOP2,
PAX5, PCDHA1, PCDHAC2, PDILT, PICALM, PLAAT4, PLVAP, PRF1, PRKX, PRR18, PRRT4, PSAPL1, RAB7B, RABL2B, RAD23A, RAP2A, RASD1, RCVRN, RFPL1, RGS9BP, RNF224, RNF44, ROPN1B, RPA4, RUBCN,
RXFP3, S100A7, SAMD11, SAMD15, SAMD5, SCARA3, SCN5A, SCNN1B, SCNN1D, SCNN1G, SDR16C5, SERPINA11, SFTA2, SH3TC2, SIM2, SKAP2, SKOR2, SLC17A8, SLC25A34, SLC5A1, SLC9A4, SLC9C2, SMIM32, SMLR1, SOWAHB,
SPTLC1, SRGN, SRPK3, STMN4, SULT1C3, SUN5, SYCE3, SYNE3, TDO2, TEKT5, TEX12, TEX19, TEX35, TGM6, THNSL2, THTPA, TMED3, TMEM119, TMEM260, TMIGD2, TMOD4, TMPRSS11F, TMPRSS6, TNNT1, TRIO,
TRMT11, TTC13, TUBB1, TVP23B, TXNDC8, UCP1, UGT2A1, UNC93A, VN1R2, WFDC11, ZBED6, ZIM2, ZNF471, ZNF474, ZNF479, ZNF578, ZNF705D
